MDL-11939
Homo sapiens, Enrichr library LINCS L1000 Chem Pert Consensus Sigs

Set type: genes differentially expressed after treatment with a drug or compound
Resource: https://maayanlab.cloud/sigcom-lincs/#/Download

Up-regulated or higher (248):
A2M, ABHD14A, ABLIM3, ACSM3, ACTN4, ADAMDEC1, AGRN, AKR1B1, AKR1C3, AMDHD2, AP5M1, APBA2, ARHGDIB, ARHGEF3, ARMCX6, ASRGL1, ATP5F1D, BCHE, BEX1, BHMT2, C1QB, C3, CALB2, CALD1, CALR,
CAPNS1, CASC3, CASP10, CCDC86, CD2, CD74, CDC42BPB, CDC42EP1, CDC45, CDH2, CEMIP, CENPU, CHMP4A, CKAP4, CKB, CLCA1, CNN3, COG2, COL1A2, COL5A1, CORO1B, CRIP2, CRYAB, CTPS1, CXCL1,
CXCL9, DAB2, DEPTOR, DLL3, DNAJC12, DNASE1L3, DUOX2, DYNC1I1, EFHD1, EHBP1, EHD3, ELANE, ELP1, EML3, EMX2, ESR1, EXTL2, F12, FAM234B, FAM3C, FARP1, FHOD3, FXYD2, FXYD5, GASK1B,
GGA2, GNA11, GOLGA8A, GRIA2, GYS1, GZMK, HDAC9, HEBP2, HIP1R, HLA-DPA1, HMG20B, HOXC6, IPO13, ITGAE, KANK1, KBTBD11, KCTD20, KHSRP, KRT15, KRT17, LCN2, LGR5, LIMCH1, LMAN1, LMNB2,
LRP5, LUM, LY96, MAMLD1, MAP1S, MARCKS, MAZ, MCCC2, MCM3, MET, MFGE8, MFNG, MKNK1, MMP11, MMP7, MPC1, MRPL35, MRPL40, MRPS30, MT1F, MTA1, MTMR1, MYB, MYDGF, MYOF,
NAT1, NCAM1, NCAN, NDRG1, NDRG2, NECTIN3, NME4, NMU, NNMT, NNT, NPM3, NR2F1, NRCAM, NSMCE4A, NUSAP1, OLIG2, OPCML, PAM, PCCB, PCLAF, PDE8B, PDGFD, PDGFRA, PDHX, PDK4,
PDP1, PDZK1IP1, PFN2, PIEZO1, PKN1, PLAAT3, PLAT, PLPPR1, PLS3, PLSCR3, PODXL, POLR2A, POSTN, PPP1R3C, PSAT1, PSMD3, PSME3, PTPRM, PWP1, QPCT, RARRES1, RBM15B, RETREG1, RGS2, RHOB,
RNASE3, RNASET2, RNF128, RNF130, RNH1, ROGDI, RTL8C, S100A6, S100A7, SALL1, SCARB2, SCGB1D2, SCGB2A2, SDHAF3, SEMA5A, SERPINB2, SF3A2, SGK1, SH3BP4, SINHCAF, SLC1A3, SLC39A6, SLC3A1, SLC7A1, SLCO1B3,
SMARCD1, SNRNP70, SNTB1, SOCS1, SORBS2, SOSTDC1, STC1, STC2, SUV39H1, TARBP1, TBC1D10B, TBC1D4, TBC1D9, TCEAL9, TCF4, TCN1, TCTA, TEX2, TGFBR2, TGM2, THRA, TIMM13, TLE5, TLK2, TLN1,
TLR4, TMEM126B, TMEM243, TNFRSF11B, TNFSF10, TOP2A, TPM4, TRIB2, TRIM28, TSPAN12, TSPAN13, TXNDC9, UBE2S, UGT8, USP18, VTCN1, YWHAH, ZDHHC6, ZIC1, ZNF146, ZNF22, ZNF444, ZNF580

Down-regulated or lower (244):
ABCA12, ABCA5, ABCA8, ACKR3, ACOT9, ACSL3, ACTG2, ADIRF, AHNAK2, AK4, ALDH1A3, ALDH2, ALOX15B, ALPK1, AMPD3, ANK2, ANXA3, APLP2, ARL6IP1, ARPP19, ASAP2, ASS1, ATG3, ATP1A2, ATP6V0D1,
ATP6V1D, ATP8B1, AUTS2, CA2, CADM1, CAPRIN2, CBX1, CD36, CD52, CD93, CDC20, CDKN1A, CEACAM5, CEACAM6, CFH, CH25H, CHL1, CHRDL1, CHST15, CLEC7A, CLGN, CLIC5, CLU, CNIH3, CNOT4,
COCH, COLEC12, CRABP1, CRISPLD2, CTSE, CTSK, CYP1B1, CYP4B1, CYTL1, DDIT3, DIP2A, DKK3, DNAJA3, DNAJB14, DNMT3B, DPT, DPYSL2, DSE, DUSP3, EDNRA, EFEMP1, EGFL6, EIF5A, ELOC, ENPP1,
ERAP1, F2RL1, F3, FABP5, FBXL12, FBXO11, FBXO2, FBXW12, FEZ1, FGFR1, FKBP1B, FLRT3, FN1, FNBP1, FOXN3, G0S2, GPR137B, GPRC5A, GPX2, GPX3, HAUS2, HDGFL3, HERPUD1, HES1, HEXB,
HILPDA, HMGCS1, HMOX1, HOPX, HSD11B1, HSD17B1, HSPA5, HSPA6, HSPA8, HSPH1, HTATIP2, IDI1, IER5, IFI27, IFRD1, IL1RN, INAVA, INSIG1, ISL1, ITM2B, ITPKB, JCHAIN, KLF5, LAMP3, LGALS3,
LITAF, LMCD1, LMO3, LPAR1, LPL, LSP1, LST1, LXN, MAGT1, MAP1LC3B, MAT2A, MATN2, MBNL2, MCL1, MDK, MFAP4, MICAL2, MLC1, MMD, MN1, MPHOSPH8, MRC2, MSMB, MSMO1, MUC5AC,
NCF2, NGRN, NLRP2, NPIPB3, NSG1, NUTF2, OGN, OSER1, PAK1, PBX3, PCDH8, PDGFRL, PDK3, PDPN, PDZD2, PENK, PER2, PGC, PLA2G10, PLA2G5, POR, PPBP, PPP1R7, PPP2R3C, PPP3CA,
PRKAR2B, PRKCZ, PRR11, PRSS3, PSAP, PTEN, PTGIS, PTPRN2, QKI, RAB11FIP1, RBM26, RET, RGS17, RHOC, ROBO1, RPL39L, RRAGD, RUFY2, S100P, SAR1A, SARAF, SAT1, SCG2, SCG5, SCGB1A1,
SDC4, SDCBP, SERPINA1, SFTPA2, SFTPB, SFTPC, SFTPD, SGCE, SH3BGR, SLC35F2, SLC4A4, SOBP, SST, STK10, SV2C, SYNC, SYNGR3, TAC1, TFPI2, THBS4, THEMIS2, TMEM50B, TMX4, TNFRSF10B, TOB1,
TSPAN8, TSPYL5, TUBB2B, TWIST1, TXNIP, VWF, WIF1, ZBTB20, ZC3H13, ZDHHC7, ZFP36L1, ZNF160, ZNF165, ZNF217, ZNF331, ZNF586, ZNF611, ZNF652, ZNF721
